Gene set: CPC019 PC3 6H-BRD-K57309821-10.0
Species: Homo sapiens
Database: Enrichr library LINCS L1000 Chem Pert
Set type: genes differentially expressed after treatment with a drug or compound
Resource: https://clue.io/

Up-regulated or higher (9):
ASCC3 C5 CEACAM1 CHD7 ERG GFRA3 GH1 IFNA2 SPICE1

Down-regulated or lower (9):
- APMAP (adipocyte plasma membrane associated protein)
- BAHCC1 (BAH domain and coiled-coil containing 1)
- C1QB (complement C1q B chain)
- CCKAR (cholecystokinin A receptor)
- CDC14B (cell division cycle 14B)
- HLA-DRA (major histocompatibility complex, class II, DR alpha)
- MTERF3 (mitochondrial transcription termination factor 3)
- OXA1L (OXA1L mitochondrial inner membrane insertase)
- PLEKHH3 (pleckstrin homology, MyTH4 and FERM domain containing H3)
